Organism: Homo sapiens
Source: Harmonizome dataset NIBR DRUG-seq U2OS MoA Box Gene Expression Profiles
Set type: drug perturbation
Association: gene-drug perturbation associations by differential expression of gene following drug perturbation
Measurement: gene expression by RNA-seq

Increased expression (37):
- EEF1D (eukaryotic translation elongation factor 1 delta)
- TIMM8B (translocase of inner mitochondrial membrane 8 homolog B)
- CDC20 (cell division cycle 20)
- RPL29 (ribosomal protein L29)
- S100A9 (S100 calcium binding protein A9)
- RPS9 (ribosomal protein S9)
- RPL18A (ribosomal protein L18a)
- GSTP1 (glutathione S-transferase pi 1)
- CIAO2B (cytosolic iron-sulfur assembly component 2B)
- RPLP2 (ribosomal protein lateral stalk subunit P2)
- MT1E (metallothionein 1E)
- COX6B1 (cytochrome c oxidase subunit 6B1)
- IFITM3 (interferon induced transmembrane protein 3)
- BLVRB (biliverdin reductase B)
- LGALS1 (galectin 1)
- RPS2 (ribosomal protein S2)
- COX5B (cytochrome c oxidase subunit 5B)
- NDUFA11 (NADH:ubiquinone oxidoreductase subunit A11)
- TIMP1 (TIMP metallopeptidase inhibitor 1)
- SSR4 (signal sequence receptor subunit 4)
- PSMB3 (proteasome 20S subunit beta 3)
- FAU (FAU ubiquitin like and ribosomal protein S30 fusion)
- AKR1B15 (aldo-keto reductase family 1 member B15)
- SERF2 (small EDRK-rich factor 2)
- ATP6V0B (ATPase H+ transporting V0 subunit b)
- MRPL13 (mitochondrial ribosomal protein L13)
- RPL37A (ribosomal protein L37a)
- RPS5 (ribosomal protein S5)
- BLOC1S1 (biogenesis of lysosomal organelles complex 1 subunit 1)
- GUK1 (guanylate kinase 1)
- ANTKMT (adenine nucleotide translocase lysine methyltransferase)
- MT2A (metallothionein 2A)
- LIMK2 (LIM domain kinase 2)
- AIMP2 (aminoacyl tRNA synthetase complex interacting multifunctional protein 2)
- NDUFS7 (NADH:ubiquinone oxidoreductase core subunit S7)
- NDUFA7 (NADH:ubiquinone oxidoreductase subunit A7)
- RPL28 (ribosomal protein L28)

Decreased expression (6):
HNRNPA2B1, MCM3, LIN9, SERPINE1, LOC102724023, DNMT1

Gene list: AC-74-UR36_0.01uM
Dose=0.01uM, Apixaban, Known FactorXa inhibitor targeting F10 (Novartis, 10182969)
Link: https://pubchem.ncbi.nlm.nih.gov/compound/10182969
